# Sulfadoxine-12 mg/kg in Corn Oil-Rat-Liver-1d

Organism: Rattus norvegicus
Source: Enrichr library DrugMatrix
Set type: genes differentially expressed in rat or human cells and tissues after a compound
Resource: https://ntp.niehs.nih.gov/drugmatrix/

Up-regulated or higher (296):
Mrps16, Marchf6, Aadac, Nlgn2, Lhpp, Hspa8, Prph, Hadh, Ugdh, Cdc42, Ube2v2, Scp2, Akap4, Fmo1, Arhgef19, Araf, Prdx1, Pemt, Kgd4, Cdh1, Bsg, Nr1h4, Cyp2c22, Yipf1, Itih4,
Tat, Shfl, Tubb4b, Psmb9, Mrps24, C1h19orf12, Adamts1, Psma6, Cyp2a2, Rps10, Fkbp1a, Npc2, Cyp4f6, Apoa5, Erp29, Serbp1, Atp6ap2, Mgst1, Hcfc1r1, Fcna, Upb1, Lamp1, Eln, Bet1, Pklr,
Apoe, Cd14, Apoc1, Gadd45gip1, Prdx4, Snx3, Srd5a1, Timm23, Dram2, Fcgrt, Gadd45a, Ddc, Cmpk1, Ethe1, Plbd2, Pc, Apoa1, Masp2, Gars1, Ca5a, C1qbp, Icam1, Nfe2l2, Rtl8a, Stradb,
Ndufs7, Lamtor2, Tmed7, Grpel1, Hspe1, Emc3, Rdh11, Fabp1, Stt3b, Acaa2, Mrps25, Mbl1, Tars1, LOC120101643, Rad23b, Abhd2, Serpina3m, Aldh3a2, G6pc1, Cyp2c6, Sdhb, Gnmt, Ufsp2, Ndufa5, Tram1,
Dynlt3, Mrps12, Creld1, Slc22a1, Rpl23, Insig2, Sod1, Tspan12, Tomm22, Cops9, Eef2, Bri3, Ccl22, Dapk1, Ephx1, Nipsnap1, Havcr1, RGD1561181, Glod5, Mag, Polr2g, Ndufb11, Mrpl43, Grhpr, Acox2,
Abcb11, Tceal9, Crot, Dynll2, Adora3, Alad, Tpt1, Apcs, Selenow, Mrpl16, Rps6, Depp1, Rps20, Mif, Cib2, Rnls, LOC685548, Carhsp1, Lypla2, Gsta2, Rnf181, RGD1564906, Snw1, Iftap, Atp5pb,
Cmbl, Rbp1, Pmvk, Scn4a, Spp2, Calm2, Acly, Vkorc1, Rab38, Trap1, Ccl6, C9, Sub1, RGD1565889, Stmp1, Cycs, Gstp1, Nptxr, Rps15, Rdh7, C1qc, Tacr1, Ttc1, Pck1, Asgr2,
Sar1b, Banf1, Atp5mc1, Gjb1, Aox1, Cyb5a, Golga7, Ldha, Ssr2, Bkgd, Ldhal1, Pgam1, Tyrobp, Tnfrsf9, Sparc, Rps19, Pfdn5, Cox14, Rbis, Cisd1, C1qb, Rnf128, Fbp1, Sc5d, Apoa2,
Psma4, Arg1, Lage3, Tmem256, Pnrc2, Sec11a, Vdac2, Pole4, Sigmar1, Alb, Gstm1, Gsta3, Naxd, Hbs1l, C5h1orf210, Ppa1, Mrps7, Gsr, Ca3, Pcmtd2, Zfhx4, Adss2, Pabir1, Creg1, Bcas2, Bcap31,
Baat, Tsc22d1, Stbd1, Sult1e1, Cstb, Cdo1, Fcf1, Eif4ebp1, Gdi2, Kynu, C1h11orf98, Larp7, Cmc1, Churc1, Yipf5, Akr1a1, Smim8, Tnf, Hmga2, Mtrf1l, Xylb, Tfrc, Vps29, Ssna1, Proc,
Mrps33, Polg2, Crym, Nr0b2, Laptm4b, Psmd3, Psme2, Hprt1, Mdh2, Cxxc5, Rexo2, Higd2a, Cib1, Pigr, Pxmp4, Slc19a2, Txn1, Zfand6, Sert1, Tmem9b, Mpc1, Cavin3, Pnrc1, Acsl4, Tmed9,
Trappc1, Itih3, Slc34a2, Phb2, Fam111a, Psmb10, Smad5, Immt, Bzw1, Farsb, C1qa, Nudt16l1, Adi1, Dpys, Ibsp, Arl1, Sccpdh, Slc40a1, Rpl39, Mtch2

Down-regulated or lower (304):
Rai14, Vtn, Myh9, Cox7b, Fetub, Tprg1l, Ece1, Hp, Urah, Acsl1, Fmo3, Fads1, Nme2, Hmgn1, Nedd8, Sdf2l1, Tsku, Serp1, Orm1, Rnase4, Tmem183a, Gjd2, Uso1, Ebp, Canx,
Tmbim6, Acads, Uox, Ang, Psmg1, Dio1, Tmed10, Serpina3n, Cldn3, Aldh6a1, Pitpnb, Hspa5, Adhfe1, Furin, Myd88, Prodh2, Ctss, C4bpb, CES5, LOC120102456, S100b, Rbm8a, Rpl32, Kdelr2, Fbxw5,
Adh1c, Syvn1, Coa5, Col18a1, Aadat, Slc25a30, Vdac3, Glul, Slc22a18, Ccdc47, Comt, Hmgcr, Atp5mc3, Acss2, Mgat4b, Pecr, Slpi, Pnp, Sec63, Ltap1, Echs1, Asic3, Chpt1, Stac3, Prkd3,
Cr1l, Dst, Retsat, As3mt, Echdc2, Trak1, Park7, Sumo3, Pon2, Pgrmc1, Hacl1, Auh, Slc25a3, Cp, Ppm1b, Bckdhb, Cth, Tmed2, Pcbp1, Ssr3, Nr1h3, Scarb1, Pgcka1, Ppp1r3c, Gbe1,
Eci3, Nfib, Smpd1, Gstt3, Zfp469, Zfx, Dgat2, Fam120a, Timm8a1, Nherf1, Dstn, Decr1, Nrep, Kcna2, Cdc50a, Pgap6, Psmb7, Dusp3, Gc, Abi1, Atp13a1, Rrp7a, Slc27a2, Ugp2, HSD3B,
Ip6k1, Acaa1b, Enpp3, Creld2, Eef1b2, Cfi, Vps51, Ephx2, Usp2, Pdia4, Sult2a1, Sts, Rida, Mgat2, Hrg, Aif1, Hmgcs1, Slco1a1, Tmem205, Tm4sf4, Secisbp2l, Slc22a7, Cd302, Akr1c14, Ldhd,
Kmo, Esd, Mxd4, Rarres2, Cebpa, Abtb2, Irf2bpl, Sdc2, Ugt2b15, Pxmp2, Son, Vmp1, Dus1l, Os9, Lrp1, Rcl1, Mrps9, Ppcs, Amfr, Mvk, Shmt2, Tmem150a, Pfkfb1, Cyp3a18, RGD1309362,
Tln2, Ces1e, Atp5mf, C3, Dhrs1, Serpina10, Hsd3b7, Gpha2, Gnpnat1, Pccb, Fahd2a, Stard10, RT1-Da, Ftcd, Map2k5, Arap1, Srsf5, Tgoln2, Wbp1l, P4hb, Tcp1, Rnf10, Cpb2, Ces1c, Ndufa3,
Yrdc, Apoo, Rps8, Pmpca, Mgmt, Usp3, Cyp3a23-3a1, Nop9, Atp5f1a, Ahcy, Dohh, Aspg, Serpind1, Rps3a, Fah, Abcc6, Acox1, Fasn, Vegfa, Serpina3c, Csad, Rnf130, Zc3h15-ps3, Cd74, SULT1C1,
Mrps5, Etfb, Fyttd1, Rpl6, Eif4a1, Msmo1, Tm9sf2, Atp5mc2, Cyp2e1, Avpr1a, Lamp2, Fbxo9, Nudt4, Uqcrh, Gls2, Sult1a1, RGD1565157, Nrbp2, Fgb, Napa, Rab17, Zfp36l1, Psmb3, Pon1, Mst1,
Hdip1, Rab5if, Cpn1, Ndufb8, LOC682398, C17h6orf62-ps1, Helz2, Atrn, Rfk, Cyp1a2, Dnpep, Gk, Hal, Khk, Zfp260, Tmem97, Atp5f1c, Ndfip1, Isyna1, Plg, Cfap20, Sephs2, Ehhadh, Osgin1, Nnt,
Manf, Pacc1, Ctsc, Rps17, Pex13, Fth1, Inhbe, Pah, Insyn1, C4bpa, Tmem176a, Rpl10, Ybx3, Pttg1ip, Tst, Slc2a2, Selenop, Cdv3l1, Tollip, Clu, Pdia3, Rdh16, Pts, Cbs, G0s2,
Inmt, Ctsh, Serping1, Use1
